Organism: Homo sapiens
Source: Harmonizome dataset Carcinogenome Chemical Perturbation Carcinogenicity Signatures
Set type: small molecule perturbation
Association: gene-small molecule perturbation associations by differential expression of gene following small molecule perturbation
Measurement: gene expression by L1000 assay

Increased expression (42):
C2CD2, AMDHD2, RELB, TESK1, EGF, UBQLN2, CDPF1, MAMLD1, PNKP, DRAP1, RRS1, ABCC5, GPER1, TIMP2, ARL4C, TBC1D31, EVL, ABHD4, MAPKAPK2, CYCS, SRC, HEBP1, MAPKAPK5, PCID2, CYP4F11,
LPAR2, VGLL4, TXNL4B, KLHL9, ZNF589, NECAB3, FDXR, NEIL3, HSPB3, ZHX2, SGCG, SLC5A3, CABYR, STK10, NEUROG2, APOBR, TXNRD1

Decreased expression (50):
- CDC20 (cell division cycle 20)
- HERPUD1 (homocysteine inducible ER protein with ubiquitin like domain 1)
- C2CD5 (C2 calcium dependent domain containing 5)
- ISOC1 (isochorismatase domain containing 1)
- IARS2 (isoleucyl-tRNA synthetase 2, mitochondrial)
- ADI1 (acireductone dioxygenase 1)
- KDM3A (lysine demethylase 3A)
- ZNF586 (zinc finger protein 586)
- TIMM9 (translocase of inner mitochondrial membrane 9)
- LDHD (lactate dehydrogenase D)
- HSD17B11 (hydroxysteroid 17-beta dehydrogenase 11)
- YTHDF1 (YTH N6-methyladenosine RNA binding protein F1)
- SLC7A5 (solute carrier family 7 member 5)
- ITGAE (integrin subunit alpha E)
- TARBP1 (tRNA guanosine 2 -O-methyltransferase TARBP1)
- ILK (integrin linked kinase)
- NGRN (neugrin, neurite outgrowth associated)
- FASTKD5 (FASTK mitochondrial RNA regulator 5)
- ST6GALNAC2 (ST6 N-acetylgalactosaminide alpha-2,6-sialyltransferase 2)
- PTPRK (protein tyrosine phosphatase receptor type K)
- CCNB2 (cyclin B2)
- OXA1L (OXA1L mitochondrial inner membrane insertase)
- ALDH1A1 (aldehyde dehydrogenase 1 family member A1)
- ID2 (inhibitor of DNA binding 2)
- HEATR1 (HEAT repeat containing 1)
- ELOVL1 (ELOVL fatty acid elongase 1)
- LEFTY2 (left-right determination factor 2)
- ENTPD3 (ectonucleoside triphosphate diphosphohydrolase 3)
- PROS1 (protein S)
- CD40LG (CD40 ligand)
- RABGAP1L (RAB GTPase activating protein 1 like)
- AK4 (adenylate kinase 4)
- FOXJ1 (forkhead box J1)
- PAQR6 (progestin and adipoQ receptor family member 6)
- RNF167 (ring finger protein 167)
- RLF (RLF zinc finger)
- GP1BA (glycoprotein Ib platelet subunit alpha)
- RBM7 (RNA binding motif protein 7)
- C5 (complement C5)
- P2RX5 (purinergic receptor P2X 5)
- RERGL (RERG like)
- RTN3 (reticulon 3)
- OARD1 (O-acyl-ADP-ribose deacylase 1)
- DNAH6 (dynein axonemal heavy chain 6)
- FURIN (furin, paired basic amino acid cleaving enzyme)
- RESF1 (retroelement silencing factor 1)
- ASTE1 (asteroid structure-specific endonuclease 1)
- ITGB1BP1 (integrin subunit beta 1 binding protein 1)
- GATA1 (GATA binding protein 1)
- ZNF136 (zinc finger protein 136)

Set: CRCGN008_HEPG2_24H:K04
n,n-dimethyl-4-aminoazobenzene 5.0 um perturbation at 24 h in HEPG2 (Carcinogenome)
